14d DZP
Rattus norvegicus, Enrichr library TG GATES 2020

Set type: genes differentially expressed in rat or human cells and tissues after a compound
Resource: https://toxico.nibiohn.go.jp/english/

Genes (135):
- Slc22a8 (solute carrier family 22 member 8)
- LOC102546992 (uncharacterized LOC102546992)
- Mtmr7 (myotubularin related protein 7)
- Foxa1 (forkhead box A1)
- Grtp1 (growth hormone regulated TBC protein 1)
- Pprc1 (PPARG related coactivator 1)
- Tsc22d1 (TSC22 domain family, member 1)
- Inhba (inhibin subunit beta A)
- Sgms1 (sphingomyelin synthase 1)
- Zswim6 (zinc finger, SWIM-type containing 6)
- Prox1 (prospero homeobox 1)
- Rhpn2 (rhophilin, Rho GTPase binding protein 2)
- Pde4b (phosphodiesterase 4B)
- Fabp5 (fatty acid binding protein 5)
- Atxn7l1 (ataxin 7-like 1)
- Hjv (hemojuvelin BMP co-receptor)
- Pggt1b (protein geranylgeranyltransferase type I subunit beta)
- Olr59 (olfactory receptor 59)
- Zfp90 (zinc finger protein 90)
- Dab1 (DAB adaptor protein 1)
- NUDT10
- Chka (choline kinase alpha)
- Aox1 (aldehyde oxidase 1)
- Gar1 (GAR1 ribonucleoprotein)
- Cidea (cell death-inducing DFFA-like effector a)
- Pklr (pyruvate kinase L/R)
- Klf3 (KLF transcription factor 3)
- Cpt1a (carnitine palmitoyltransferase 1A)
- Gsta3 (glutathione S-transferase alpha 3)
- Ephx1 (epoxide hydrolase 1)
- Elovl6 (ELOVL fatty acid elongase 6)
- Fam89a (family with sequence similarity 89, member A)
- Foxo3 (forkhead box O3)
- Apoa4 (apolipoprotein A4)
- Dhcr7 (7-dehydrocholesterol reductase)
- Urad (ureidoimidazoline (2-oxo-4-hydroxy-4-carboxy-5-) decarboxylase)
- Neu2 (neuraminidase 2)
- Stim2 (stromal interaction molecule 2)
- Crym (crystallin, mu)
- Aldh1b1 (aldehyde dehydrogenase 1 family, member B1)
- Grem2 (gremlin 2, DAN family BMP antagonist)
- Lox (lysyl oxidase)
- Msra (methionine sulfoxide reductase A)
- Cd14 (CD14 molecule)
- Oaf (out at first homolog)
- Lgsn (lengsin, lens protein with glutamine synthetase domain)
- Acot2 (acyl-CoA thioesterase 2)
- Arrdc3 (arrestin domain containing 3)
- Extl1 (exostosin-like glycosyltransferase 1)
- Slc27a5 (solute carrier family 27 member 5)
- Pus3 (pseudouridine synthase 3)
- Tle1 (TLE family member 1, transcriptional corepressor)
- Phlda3 (pleckstrin homology-like domain, family A, member 3)
- Rcan2 (regulator of calcineurin 2)
- Dpy19l4 (dpy-19 like 4)
- Akr1d1 (aldo-keto reductase family 1, member D1)
- Cdkn1a (cyclin-dependent kinase inhibitor 1A)
- Ddc (dopa decarboxylase)
- Id4 (inhibitor of DNA binding 4)
- Xiap (X-linked inhibitor of apoptosis)
- Akr7a3 (aldo-keto reductase family 7 member A3)
- Nt5e (5' nucleotidase, ecto)
- Abcc3 (ATP binding cassette subfamily C member 3)
- Rad51b (RAD51 paralog B)
- Aig1 (androgen-induced 1)
- Dapk1 (death associated protein kinase 1)
- Stambpl1 (STAM binding protein-like 1)
- Riox1 (ribosomal oxygenase 1)
- Egr1 (early growth response 1)
- Otub2 (OTU deubiquitinase, ubiquitin aldehyde binding 2)
- Adra2b (adrenoceptor alpha 2B)
- Abcc9 (ATP binding cassette subfamily C member 9)
- Creg1 (cellular repressor of E1A-stimulated genes 1)
- Decr1 (2,4-dienoyl-CoA reductase 1)
- Rmdn2 (regulator of microtubule dynamics 2)
- Slc10a2 (solute carrier family 10 member 2)
- Bcl6 (BCL6, transcription repressor)
- Stard13 (StAR-related lipid transfer domain containing 13)
- Idi1 (isopentenyl-diphosphate delta isomerase 1)
- Reep6 (receptor accessory protein 6)
- Hacl1 (2-hydroxyacyl-CoA lyase 1)
- Spin2b (spindlin family member 2B)
- Aldh1a1 (aldehyde dehydrogenase 1 family, member A1)
- Mettl15 (methyltransferase 15, mitochondrial 12S rRNA N4-cytidine)
- App (amyloid beta precursor protein)
- Ifrd1 (interferon-related developmental regulator 1)
- Sult2a6 (sulfotransferase family 2A, dehydroepiandrosterone (DHEA)-preferring, member 6)
- Scd (stearoyl-CoA desaturase)
- Gstt3 (glutathione S-transferase, theta 3)
- E2f2 (E2F transcription factor 2)
- Nectin3 (nectin cell adhesion molecule 3)
- Noct (nocturnin)
- Raph1 (Ras association (RalGDS/AF-6) and pleckstrin homology domains 1)
- Clec2d2l2 (C-type lectin domain family 2 member D2 like 2)
- Casp12 (caspase 12)
- Skil (SKI-like proto-oncogene)
- Rb1 (RB transcriptional corepressor 1)
- Ppp1r15b (protein phosphatase 1, regulatory subunit 15B)
- Cav2 (caveolin 2)
- Ca1 (carbonic anhydrase 1)
- P2ry2 (purinergic receptor P2Y2)
- Irf1 (interferon regulatory factor 1)
- Usp2 (ubiquitin specific peptidase 2)
- Pxdc1 (PX domain containing 1)
- Casp4 (caspase 4)
- Ugt2b34l1 (UDP glucuronosyltransferase 2 family, polypeptide B34 like 1)
- Gpatch4 (G patch domain containing 4)
- Foxa3 (forkhead box A3)
- Cyfip2 (cytoplasmic FMR1 interacting protein 2)
- Mgst2 (microsomal glutathione S-transferase 2)
- Plin2 (perilipin 2)
- Crem (cAMP responsive element modulator)
- Popdc2 (popeye domain cAMP effector 2)
- Slc39a10 (solute carrier family 39 member 10)
- Mfsd2a (MFSD2 lysolipid transporter A, lysophospholipid)
- Ugt2b1 (UDP glucuronosyltransferase 2 family, polypeptide B1)
- Cstpp1 (centriolar satellite-associated tubulin polyglutamylase complex regulator 1)
- Trib3 (tribbles pseudokinase 3)
- Akr1b15 (aldo-keto reductase family 1 member B15)
- Gsr (glutathione-disulfide reductase)
- Shb (SH2 domain containing adaptor protein B)
- Sqle (squalene epoxidase)
- Vps37b (VPS37B subunit of ESCRT-I)
- Ackr3 (atypical chemokine receptor 3)
- Msmo1 (methylsterol monooxygenase 1)
- Slco1a4 (solute carrier organic anion transporter family, member 1a4)
- Rnf125 (ring finger protein 125)
- Eci1 (enoyl-CoA delta isomerase 1)
- Rps24 (ribosomal protein S24)
- Rarb (retinoic acid receptor, beta)
- Eva1a (eva-1 homolog A, regulator of programmed cell death)
- Eepd1 (endonuclease/exonuclease/phosphatase family domain containing 1)
- Slc6a6 (solute carrier family 6 member 6)
- Atp2b2 (ATPase plasma membrane Ca2+ transporting 2)
- Cxadr (CXADR cell adhesion molecule)
